CPC006 SKM1 6H-ingenol 3, 20-dibenzoate-10.0
Homo sapiens, Enrichr library LINCS L1000 Chem Pert

Set type: genes differentially expressed after treatment with a drug or compound
Resource: https://clue.io/

Up-regulated or higher (164):
ACSF2 DIPK2B NPHS2 ANKMY1 CLN8 HOMER2 IL22RA1 EZH1 MAGOHB AQP1 PRKAG2 ARHGAP26 MPIG6B ENSA NET1 EIF4E APPBP2 EPS8L1 APOOL TESK1 IQCC TBC1D1 ATF1 APOE CDHR1
NPHS1 HEMK1 PTK2B UTP14A DBH NRG1 AKIRIN2-AS1 HNRNPAB ERLIN1 SEC22B ATF7IP2 CDC40 KIF18B XRCC4 ARL6IP1 CGGBP1 AKAP13 NSDHL A4GALT MVB12B REEP5 CLDN7 IQGAP1 ATP2C1 TNK2
DYRK2 CTBS ARHGAP35 HOXA1 INHBE AIRIM FBXL12 EPB41L2 ATP11A AAGAB NOP14-AS1 AURKA DDX18 ARID5B ANKRA2 SH3BP5 DLEU2 CEP72 AP2S1 GPR22 SMC1A HNF4G FAM153A TP53 POLR1C
PMAIP1 CPA2 ZNF329 AASS EDEM3 CACNG5 GPR107 HUS1 IL13RA1 GYS1 KIF5C COX7C ARHGAP33 ERAP1 CCNA1 NALF1 CEP85 ATP5F1D EN1 CHMP1B CACNA1I CA4 BMP3 PMM2 AKR1B1
NABP1 RBCK1 FAM149B1 C1QA FBXW10B ATXN10 ALOX5AP NPRL2 P2RY14 KCNJ1 CNPY2 A2M DHRS7 BCLAF1 NOS3 ECEL1 CAPRIN1 UBE2C C1QB ATXN2L CDK10 ART1 EFNA3 ABCD3 DLEC1
AGO2 STUM PRPF18 XK ADRB3 DDX28 CLU MIA2 CCR9 SYK JPT2 TMEM50A ILK CACNG4 RFC2 CDH3 KCNMA1 ALG12 HDAC6 CEP97 SMYD3 FAIM CAPN10 COX16 CT62
CNTNAP2 ZNHIT2 USP22 PDLIM4 NRF1 ATP2B3 FZD3 HNRNPH3 CEP68 ARFIP2 COPZ2 LAP3 ACO2 HTR5A

Down-regulated or lower (99):
- LOC100508797
- GTPBP8 (GTP binding protein 8)
- NPRL3 (NPR3 like, GATOR1 complex subunit)
- CCDC144A (coiled-coil domain containing 144A)
- AP3B1 (adaptor related protein complex 3 subunit beta 1)
- PLS1 (plastin 1)
- CD3E (CD3 epsilon subunit of T-cell receptor complex)
- TJP1 (tight junction protein 1)
- SHB (SH2 domain containing adaptor protein B)
- PGRMC1 (progesterone receptor membrane component 1)
- CAPRIN2 (caprin family member 2)
- PPP1R14B (protein phosphatase 1 regulatory inhibitor subunit 14B)
- EPHX2 (epoxide hydrolase 2)
- GATA3 (GATA binding protein 3)
- ARFGAP1 (ARF GTPase activating protein 1)
- ATP5PF (ATP synthase peripheral stalk subunit F6)
- DTNA (dystrobrevin alpha)
- ZNF451 (zinc finger protein 451)
- SNTB2 (syntrophin beta 2)
- QTGAL (queuosine-tRNA galactosyltransferase)
- PSMG1 (proteasome assembly chaperone 1)
- NQO2 (N-ribosyldihydronicotinamide:quinone dehydrogenase 2)
- DCK (deoxycytidine kinase)
- CEP135 (centrosomal protein 135)
- YRDC (yrdC N6-threonylcarbamoyltransferase domain containing)
- CACYBP (calcyclin binding protein)
- FUT6 (fucosyltransferase 6)
- ITGA6 (integrin subunit alpha 6)
- HSPA1A (heat shock protein family A (Hsp70) member 1A)
- GNL3L (G protein nucleolar 3 like)
- POGLUT2 (protein O-glucosyltransferase 2)
- C6orf62 (chromosome 6 open reading frame 62)
- CEMP1 (cementum protein 1)
- GNRHR (gonadotropin releasing hormone receptor)
- CD300A (CD300a molecule)
- ITCH (itchy E3 ubiquitin protein ligase)
- B4GALT1 (beta-1,4-galactosyltransferase 1)
- APLNR (apelin receptor)
- AP3S2 (adaptor related protein complex 3 subunit sigma 2)
- GART (phosphoribosylglycinamide formyltransferase, phosphoribosylglycinamide synthetase, phosphoribosylaminoimidazole synthetase)
- GBE1 (1,4-alpha-glucan branching enzyme 1)
- ST6GAL1 (ST6 beta-galactoside alpha-2,6-sialyltransferase 1)
- FERMT2 (FERM domain containing kindlin 2)
- MAPKAPK2 (MAPK activated protein kinase 2)
- MBNL1 (muscleblind like splicing regulator 1)
- CTSS (cathepsin S)
- NR4A3 (nuclear receptor subfamily 4 group A member 3)
- DNAH3 (dynein axonemal heavy chain 3)
- ABR (ABR activator of RhoGEF and GTPase)
- H1-10 (H1.10 linker histone)
- NPM1 (nucleophosmin 1)
- EFCAB14 (EF-hand calcium binding domain 14)
- PTPRA (protein tyrosine phosphatase receptor type A)
- ENPP1 (ectonucleotide pyrophosphatase/phosphodiesterase 1)
- AP2S1 (adaptor related protein complex 2 subunit sigma 1)
- CREBL2 (cAMP responsive element binding protein like 2)
- ITGA5 (integrin subunit alpha 5)
- CYB5B (cytochrome b5 type B)
- GAR1 (GAR1 ribonucleoprotein)
- IER3 (immediate early response 3)
- ALDH3A2 (aldehyde dehydrogenase 3 family member A2)
- RECK (reversion inducing cysteine rich protein with kazal motifs)
- OPLAH (5-oxoprolinase, ATP-hydrolysing)
- RAB27A (RAB27A, member RAS oncogene family)
- SMARCC1 (SWI/SNF related BAF chromatin remodeling complex subunit C1)
- FGA (fibrinogen alpha chain)
- NUS1P3 (NUS1 pseudogene 3)
- AK2 (adenylate kinase 2)
- AGPAT1 (1-acylglycerol-3-phosphate O-acyltransferase 1)
- LRFN4 (leucine rich repeat and fibronectin type III domain containing 4)
- CDC42 (cell division cycle 42)
- TRPM3 (transient receptor potential cation channel subfamily M member 3)
- PAIP1 (poly(A) binding protein interacting protein 1)
- RASGRP2 (RAS guanyl releasing protein 2)
- CLN5 (CLN5 lysosomal BMP synthase)
- ICAM3 (intercellular adhesion molecule 3)
- GABBR2 (gamma-aminobutyric acid type B receptor subunit 2)
- CDC14B (cell division cycle 14B)
- MELK (maternal embryonic leucine zipper kinase)
- ARFGEF1 (ARF guanine nucleotide exchange factor 1)
- FZD9 (frizzled class receptor 9)
- ACKR4 (atypical chemokine receptor 4)
- B3GALT2 (beta-1,3-galactosyltransferase 2)
- TOP2A (DNA topoisomerase II alpha)
- BACE2 (beta-secretase 2)
- NPAS2 (neuronal PAS domain protein 2)
- MIIP (migration and invasion inhibitory protein)
- ATXN7L1 (ataxin 7 like 1)
- LHFPL6 (LHFPL tetraspan subfamily member 6)
- ADCK2 (aarF domain containing kinase 2)
- COPB2 (coat protein complex I subunit beta 2)
- CD4 (CD4 molecule)
- AKAP7 (A-kinase anchoring protein 7)
- SEC61A2 (SEC61 translocon subunit alpha 2)
- CAST (calpastatin)
- GFPT1 (glutamine--fructose-6-phosphate transaminase 1)
- CDH19 (cadherin 19)
- LHCGR (luteinizing hormone/choriogonadotropin receptor)
- FGF14 (fibroblast growth factor 14)
